Organism: Homo sapiens
Source: Enrichr library LINCS L1000 Chem Pert
Set type: genes differentially expressed after treatment with a drug or compound
Resource: https://clue.io/

Up-regulated or higher (13):
- ARHGAP28 (Rho GTPase activating protein 28)
- BATF (basic leucine zipper ATF-like transcription factor)
- BBS7 (Bardet-Biedl syndrome 7)
- CA12 (carbonic anhydrase 12)
- CLPX (caseinolytic mitochondrial matrix peptidase chaperone subunit X)
- DSG2 (desmoglein 2)
- ENTREP3 (endosomal transmembrane epsin interactor 3)
- EP400 (E1A binding protein p400)
- GRIK1 (glutamate ionotropic receptor kainate type subunit 1)
- MSX1 (msh homeobox 1)
- NAXD (NAD(P)HX dehydratase)
- NOTCH1 (notch receptor 1)
- TM4SF1 (transmembrane 4 L six family member 1)

Down-regulated or lower (14):
APOA1, ARL1, ASTN1, ATP6V1D, DIMT1, EED, IMPG1, KCNK7, LHCGR, NR4A3, PKLR, RFPL2, SLC38A7, USP7

Set: CPC014 HT29 6H-BRD-U04166717-10.0
